Silenced gene: FBXO34
Species: Homo sapiens
Database: CM4AI KOLF21J CRISPRi Gene Perturbation Atlas, Harmonizome

Up-regulated genes (234):
ACER1, DDN, LIPG, HTR1B, CHRAC1, GPR75, SACK1C, ABLIM2, PPBP, CAPN14, ZNF683, SPRR1B, E2F1, PSG8, TSPAN32, ABHD1, HMGB4, UPK3BL2, ARSF, CCDC187, TSPAN1, HS3ST6, NTRK2, CFAP54, TMC7,
FAM186A, OLAH, FANCA, ALDH3A1, MORN5, LYL1, BHLHE23, STK24, HLA-DOB, PBX3, PRSS55, CDPF1, GCKR, L3MBTL1, SLC6A2, CXCR5, KCNQ3, SLA, H2BC3, AMH, DACH2, CIMIP7, GOLGA8O, CRYBB2, TJP1,
SPINK9, CXorf65, PRRX1, TBC1D10C, KCNIP3, DCAF8, IDI2, NDST4, UCP3, BRICD5, ARHGAP15, PRTN3, PDCD1LG2, BCL2L11, TMEM52B, SLC35G5, CNTF, CERS1, FAM90A26, ARMC9, KIF13B, CLIC5, MED18, TIE1, LRRC10B,
PNMA6F, NPY2R, MAGED4B, RSPH6A, PNPLA1, ERFL, LRRC55, MC5R, PLCL1, WFDC1, DCST1, UNC5B, C17orf107, POGLUT3, PEAR1, DDX43, LY6S, SLC7A9, AVP, ABCA8, TLR1, EDA, CHRNB2, P2RX1, PRB4,
WNT9B, RPP40, GPX5, GLIPR2, TMEM238L, ZNF697, SERPINB7, ASTL, GREM1, H2BC13, CATSPERE, TNFRSF18, IZUMO3, TGIF2, PRICKLE4, GBP6, OIT3, GLT6D1, HCRT, IL31RA, ST8SIA4, TBX10, NAPB, WBP2NL, HEATR9,
KRT17, PRSS21, SLC25A26, CCR10, LMBRD1, TMEM217, CNOT8, PLA1A, CXCL2, IL37, ZP1, PLPBP, CCDC27, ESPNL, RPTOR, P2RY2, PADI4, LBHD1, ATOH7, TSHZ1, PNLIPRP2, LPA, LIMA1, VAV1, CHST10,
TBXA2R, SFXN4, ZMYND12, CAMK2B, NKAIN3, PATE2, PRDM1, ALOX15B, SCRT2, SRPX2, SCN2B, RLN3, LOC107986837, SDS, SSPN, RPUSD1, SLC23A3, LGALS14, GJD2, EMP3, ACSM5, HERC2, KRT15, TRIM63, GRAMD1B,
TEX38, CCDC190, TMPRSS3, PAIP2, PCDHB6, ADRB3, TSC22D3, CHRD, PCDHB13, UCP1, ERFE, ADH1B, SHCBP1L, TCF23, ERMAP, ASZ1, SOFU1, IL2RA, ARGFX, GMDS, NFKB1, STMND1, IFIT2, SERINC4, GSTT4,
KCNK15, CCL25, SLC46A3, SLC6A1, CSF1R, CD226, TAS2R30, ARHGAP24, LRRC24, KCNE1, IL16, C17orf114, DSG1, SLC22A14, FAM216B, CRABP1, CAMP, CPSF4L, APOB, OR5H1, UNC45B, DUSP29, PSMA8, HIC1, LEKR1,
TRIB1, SELL, AEBP1, GBA3, ERBB4, EXOC1L, NXPH3, C19orf67, PLPP4
